# BF-51-OI57_0.01uM

Organism: Homo sapiens
Source: Harmonizome dataset NIBR DRUG-seq U2OS MoA Box Gene Expression Profiles
Set type: drug perturbation
Association: gene-drug perturbation associations by differential expression of gene following drug perturbation
Measurement: gene expression by RNA-seq

Dose=0.01uM, Tolazamide (Novartis, 5503)

Increased expression (1):
LSM7

Link: https://pubchem.ncbi.nlm.nih.gov/compound/5503
